CLPP_KO_GDS4791_537_mouse_testis
Mus musculus (genes given as human orthologs), Harmonizome dataset GEO Signatures of Differentially Expressed Genes for Gene Perturbations

Study: GDS4791
Link: http://www.ncbi.nlm.nih.gov/geo/query/acc.cgi?acc=GDS4791
Set type: gene perturbation
Association: gene-gene associations by differential expression of gene A following perturbation of gene B
Measurement: gene expression by microarray

Increased expression (330):
LYZL4, LRRC69, TSKS, DNAJC5B, RNASE10, TEX38, LYZL1, DEUP1, ACTL7A, BANF2, PIWIL4, GJB4, CDC123, SOD2, MORN3, CLDND2, CCDC159, SLC14A1, IL10, GARIN3, SAXO4, GJA10, MCTP2, LRRC18, TMEM231,
ASB17, TSSK2, FUT9, PNLIP, APOBEC4, GRIN3A, IZUMO3, IQSEC2, SLC4A11, KCNE3, LRFN1, MMEL1, ALLC, ACTG2, PTHLH, CIMIP4, TEX36, IZUMO1, CUZD1, ZDHHC17, EIF3H, FHL3, SPEM1, FPR1, FHL5,
CATSPER1, CARTPT, GARIN1B, PRSS55, ZBTB49, ENO2, CCDC81, ABCA13, UPK3BL1, MUC5AC, FAM229A, ANGPTL1, SPCS2, PGK2, NPC2, VIPR1, HMGB4, FHDC1, ACSBG2, SPMIP8, CD96, AKAP4, GIMAP1-GIMAP5, PMFBP1, LKAAEAR1,
GARIN4, SLC22A14, ICA1, STX3, COL20A1, EFCAB6, FANCD2OS, TSSK6, CCRL2, CAPZA3, VWA3A, GET4, ARMC12, DGKK, PRKCQ, SPATA21, FAM217A, PRR12, SREBF2, SPATA3, SCP2D1, GSG1, AIF1, TAFA2, VIL1,
CTNNA3, PAQR9, CFHR1, TPRG1, TMC5, FAM209B, ISG20, LOC102723545, USP50, TMPRSS15, PRDM14, CALB1, TEX14, HK1, KLF3, FAM110A, NOL3, ZNRF4, ARR3, GLYAT, BATF2, TEX35, ANKRD35, ZIK1, PYGO2,
SPZ1, SPATA19, CREB3L4, WBP2NL, CCDC85A, TMBIM4, PDZK1, PABPC4L, HOOK1, GARIN5A, PRR22, ZAN, TSSK1B, PROCA1, CDH4, DPYSL3, SLC16A4, CLEC4C, SLFNL1, IFI16, STARD10, ZNF474, DYDC2, TBC1D21, TSPAN2,
IQCF1, RNF133, SPACA7, SIRPB1, GPX5, LOC100505841, INA, SMIM23, CCER1, SYT6, PTRH2, LIPE, STAT4, ODF1, SPACA4, MIPOL1, KLHL10, TXNDC8, SLC51A, FAM170B, LOC730159, PPM1J, TMEM225, TSGA13, EFCAB9,
CDRT4, UBQLNL, TRIM42, VSIG2, EIF2B5, CPB1, PDZK1IP1, ACVR1C, LOC101929469, FAM221B, ATP6V1E2, CSNK1D, HOXA2, ADAM7, ABHD2, DQX1, PDILT, CEP295NL, SPINK8, CABS1, CCT8L2, CBY2, SUN5, PRM3, SPMIP10,
ANKRD61, CD180, TGM5, BPIFA3, ACTL9, HDAC11, TNFRSF4, TRPC5, ACRV1, LYRM7, CPOX, FSCN3, TXNDC2, GPX6, ROPN1, SPMIP9, RNF151, LOC100505478, OR6A2, AKAP3, SELENOV, ACTRT2, HSPA1L, NCR1, YWHAE,
ZNF580, DUSP13B, HAS3, PLA2G12B, LCN8, LHX9, SAXO1, FAM3B, GPSM3, ARRDC5, KIF17, NIPAL4, LRIT1, FTMT, CIMAP1A, KIF2B, ZYG11A, CIB4, CABYR, PRSS54, LIPN, TP53TG5, THSD4, SPATC1, LRRIQ4,
CIMIP2A, WDR64, BABAM2, FAM227A, TAC3, FZD9, ANKRD45, UBQLN3, NT5C1B, SPAM1, SIT1, PFN3, LYPD8, CNPY1, MAP2, ELK3, PROZ, IL1RN, SPATA25, PRSS46P, LOC102723899, GALNTL5, ZMYND15, GAPDHS, DNAJB8,
SYNC, ADAMTS3, IL33R, OR13J1, GABRG1, BCL2L14, TYRP1, PWWP2B, UBL4B, IRGC, TEX13A, TUT7, CCDC70, LOC728392, DLX1, PFKFB1, MICAL2, CCDC63, TMEM247, SFRP1, DCLK1, TTC39A, MBD3L1, COL22A1, TMEM53,
CATSPER3, KRT26, CLIC6, KCTD16, PCDHB11, TRIML1, SLC35G6, SPMAP2, TMPRSS4, DDI1, ADAM21, GFAP, BSND, TMEM210, SUSD5, TRAF6, IL1RAPL2, CLDN6, CHGA, LOC101928761, TMEM270, ENPP3, LOC285423, TEX22, IQCF5,
NOXRED1, PLA2G10, WDR18, SPATC1L, ZDHHC19

Decreased expression (111):
LRP3 SSTR2 PARP6 MMRN1 SMAD9 PDAP1 KLHL28 AMDHD1 OBI1 PDE6A NPNT NIPAL1 CCDC125 TXNDC12 UBE2R2 DRAM1 ARNT2 MIOX FOXA2 CMKLR2 ESRRG RGS7BP PCDH18 ATP6V1C2 ZNF689
SHISA6 DKK2 GPR26 SFRP2 OLAH LEPR RFLNB ULBP1 REM1 NTRK2 DPT TLL1 CD19 EGFL6 SLC19A3 THEMIS2 IER5 MYCT1 IL7 SFMBT1 PLCXD2 SCN3B RET KCNS1 GIMAP6
VSTM2B SERPINB7 MAB21L3 MACC1 CHRNB1 FGD3 SMCO3 AURKAIP1 KRT6B TNFSF10 LRRC38 ABCA4 MAP3K5 RAD17 GLRA3 PTAFR CDX1 DHRS7 CROT RRP12 RRM2 SEMA3D DOCK5 LAX1 WNT16
TBX15 GPR158 ZNF546 TBC1D30 LONRF2 PREX2 MYOT BFSP2 SOCS2 ST7 KLK11 RNF183 OR52A1 TFPI2 LZTS2 FAM216B EFNA1 SLC8A3 RUMY1 DMGDH OAS2 SLC29A4 PTBP1 ANGPTL7 PCDHB7
MAD1L1 ECSCR UBE2S DEPDC5 TNFSF8 PPP1R17 KCNA5 SLC6A3 LOC646862 TNFRSF25 CHST2
